Gene list: ETC-206_KATO III
Species: Homo sapiens
Database: Harmonizome dataset Tahoe Therapeutics Tahoe 100M Perturbation Atlas
Description: ETC-206 perturbation in KATO III cell line (Tahoe Therapeutics)
Set type: drug perturbation
Association: gene-drug perturbation associations by differential expression of gene following drug perturbation
Measurement: gene expression by RNA-seq

Increased expression (100):
- SPTBN1 (spectrin beta, non-erythrocytic 1)
- CTNNB1 (catenin beta 1)
- LMO7 (LIM domain 7)
- MYH9 (myosin heavy chain 9)
- HSP90AA1 (heat shock protein 90 alpha family class A member 1)
- LOC102724023 (glutamine amidotransferase class 1 domain containing 3B)
- MYOF (myoferlin)
- GDA (guanine deaminase)
- DSPP (dentin sialophosphoprotein)
- TMC5 (transmembrane channel like 5)
- HSPA8 (heat shock protein family A (Hsp70) member 8)
- MACC1 (MET transcriptional regulator MACC1)
- TIPARP (TCDD inducible poly(ADP-ribose) polymerase)
- POTEF (POTE ankyrin domain family member F)
- AHNAK (AHNAK nucleoprotein)
- ADGRF1 (adhesion G protein-coupled receptor F1)
- RALGAPA2 (Ral GTPase activating protein catalytic subunit alpha 2)
- FAT1 (FAT atypical cadherin 1)
- PPP1R15A (protein phosphatase 1 regulatory subunit 15A)
- SEPTIN9 (septin 9)
- PCBP2 (poly(rC) binding protein 2)
- HSP90AB1 (heat shock protein 90 alpha family class B member 1)
- SMAD3 (SMAD family member 3)
- EZR (ezrin)
- ANXA1 (annexin A1)
- CLMN (calmin)
- NEDD4L (NEDD4 like E3 ubiquitin protein ligase)
- ST14 (ST14 transmembrane serine protease matriptase)
- MGAM2 (maltase-glucoamylase 2 (putative))
- ASPH (aspartate beta-hydroxylase)
- RBM47 (RNA binding motif protein 47)
- APLP2 (amyloid beta precursor like protein 2)
- LIPH (lipase H)
- TNFRSF21 (TNF receptor superfamily member 21)
- RNF213 (ring finger protein 213)
- ANXA11 (annexin A11)
- HNRNPA1 (heterogeneous nuclear ribonucleoprotein A1)
- UGCG (UDP-glucose ceramide glucosyltransferase)
- RPL3 (ribosomal protein L3)
- AKAP13 (A-kinase anchoring protein 13)
- NFE2L1 (NFE2 like bZIP transcription factor 1)
- TOP2A (DNA topoisomerase II alpha)
- GOLM1 (golgi membrane protein 1)
- PCSK5 (proprotein convertase subtilisin/kexin type 5)
- DST (dystonin)
- MGAT5 (alpha-1,6-mannosylglycoprotein 6-beta-N-acetylglucosaminyltransferase)
- MYL6 (myosin light chain 6)
- SPATS2L (spermatogenesis associated serine rich 2 like)
- EIF4B (eukaryotic translation initiation factor 4B)
- LIMA1 (LIM domain and actin binding 1)
- USP6NL (USP6 N-terminal like)
- APP (amyloid beta precursor protein)
- ADAM9 (ADAM metallopeptidase domain 9)
- ARHGEF12 (Rho guanine nucleotide exchange factor 12)
- USP9X (ubiquitin specific peptidase 9 X-linked)
- PTPRK (protein tyrosine phosphatase receptor type K)
- MUC17 (mucin 17, cell surface associated)
- MBNL2 (muscleblind like splicing regulator 2)
- ARHGAP42 (Rho GTPase activating protein 42)
- PRSS3 (serine protease 3)
- FHIP1A (FHF complex subunit HOOK interacting protein 1A)
- LGR4 (leucine rich repeat containing G protein-coupled receptor 4)
- LRRTM4 (leucine rich repeat transmembrane neuronal 4)
- KRT19 (keratin 19)
- ITGB8 (integrin subunit beta 8)
- KIDINS220 (kinase D interacting substrate 220)
- RFX2 (regulatory factor X2)
- MTUS1 (microtubule associated scaffold protein 1)
- BCL9L (BCL9 like)
- PLS1 (plastin 1)
- TMEM45B (transmembrane protein 45B)
- SLC22A23 (solute carrier family 22 member 23)
- EIF4A1 (eukaryotic translation initiation factor 4A1)
- EFNA5 (ephrin A5)
- STK24 (serine/threonine kinase 24)
- HSD17B2 (hydroxysteroid 17-beta dehydrogenase 2)
- PARD6B (par-6 family cell polarity regulator beta)
- SGMS2 (sphingomyelin synthase 2)
- BCAP31 (B cell receptor associated protein 31)
- PARP14 (poly(ADP-ribose) polymerase family member 14)
- AFDN (afadin, adherens junction formation factor)
- SH3RF1 (SH3 domain containing ring finger 1)
- RPS7 (ribosomal protein S7)
- COPG1 (coat protein complex I subunit gamma 1)
- GALNT5 (polypeptide N-acetylgalactosaminyltransferase 5)
- SFPQ (splicing factor proline and glutamine rich)
- FLNA (filamin A)
- DOCK5 (dedicator of cytokinesis 5)
- GAREM1 (GRB2 associated regulator of MAPK1 subtype 1)
- SORL1 (sortilin related receptor 1)
- PLEC (plectin)
- DPY19L1 (dpy-19 like C-mannosyltransferase 1)
- ARL15 (ARF like GTPase 15)
- TPM3 (tropomyosin 3)
- SKAP2 (src kinase associated phosphoprotein 2)
- SET (SET nuclear proto-oncogene)
- TSPAN3 (tetraspanin 3)
- DDX6 (DEAD-box helicase 6)
- MYZAP (myocardial zonula adherens protein)
- ROCK2 (Rho associated coiled-coil containing protein kinase 2)

Decreased expression (100):
- HSPA5 (heat shock protein family A (Hsp70) member 5)
- NPSR1 (neuropeptide S receptor 1)
- FGFR2 (fibroblast growth factor receptor 2)
- HSP90B1 (heat shock protein 90 beta family member 1)
- TMSB10 (thymosin beta 10)
- GAPDH (glyceraldehyde-3-phosphate dehydrogenase)
- PTMA (prothymosin alpha)
- TPT1 (tumor protein, translationally-controlled 1)
- RPS6 (ribosomal protein S6)
- GMDS (GDP-mannose 4,6-dehydratase)
- AGR2 (anterior gradient 2, protein disulphide isomerase family member)
- RPL35A (ribosomal protein L35a)
- MAML2 (mastermind like transcriptional coactivator 2)
- PDIA3 (protein disulfide isomerase family A member 3)
- FTL (ferritin light chain)
- RPS25 (ribosomal protein S25)
- EIF1 (eukaryotic translation initiation factor 1)
- AREG (amphiregulin)
- RPS24 (ribosomal protein S24)
- RPLP1 (ribosomal protein lateral stalk subunit P1)
- EMP1 (epithelial membrane protein 1)
- GFPT1 (glutamine--fructose-6-phosphate transaminase 1)
- H1-0 (H1.0 linker histone)
- KLHL29 (kelch like family member 29)
- RPS8 (ribosomal protein S8)
- GOLGA4 (golgin A4)
- RPL34 (ribosomal protein L34)
- ANKRD11 (ankyrin repeat domain 11)
- HM13 (histocompatibility minor 13)
- S100A6 (S100 calcium binding protein A6)
- AGAP1 (ArfGAP with GTPase domain, ankyrin repeat and PH domain 1)
- RPL23 (ribosomal protein L23)
- SLC38A2 (solute carrier family 38 member 2)
- S100A10 (S100 calcium binding protein A10)
- RPL19 (ribosomal protein L19)
- TMEM123 (transmembrane protein 123)
- CEACAM5 (CEA cell adhesion molecule 5)
- NDRG1 (N-myc downstream regulated 1)
- SLC38A1 (solute carrier family 38 member 1)
- TES (testin LIM domain protein)
- CEACAM6 (CEA cell adhesion molecule 6)
- RPS19 (ribosomal protein S19)
- WDR45B (WD repeat domain 45B)
- P4HB (prolyl 4-hydroxylase subunit beta)
- RPS21 (ribosomal protein S21)
- HLA-A (major histocompatibility complex, class I, A)
- RPL12 (ribosomal protein L12)
- RPS16 (ribosomal protein S16)
- EHBP1 (EH domain binding protein 1)
- GARS1 (glycyl-tRNA synthetase 1)
- CANX (calnexin)
- RPL26 (ribosomal protein L26)
- RAB1A (RAB1A, member RAS oncogene family)
- RPS3 (ribosomal protein S3)
- IARS1 (isoleucyl-tRNA synthetase 1)
- S100P (S100 calcium binding protein P)
- PPIB (peptidylprolyl isomerase B)
- RPL37A (ribosomal protein L37a)
- WARS1 (tryptophanyl-tRNA synthetase 1)
- FNDC3B (fibronectin type III domain containing 3B)
- HMGA1 (high mobility group AT-hook 1)
- ZFAND3 (zinc finger AN1-type containing 3)
- MAP1LC3B (microtubule associated protein 1 light chain 3 beta)
- RPL38 (ribosomal protein L38)
- RPL11 (ribosomal protein L11)
- PABPC1 (poly(A) binding protein cytoplasmic 1)
- RPS27A (ribosomal protein S27a)
- PDIA4 (protein disulfide isomerase family A member 4)
- B2M (beta-2-microglobulin)
- RPL8 (ribosomal protein L8)
- GNAS (GNAS complex locus)
- ZCCHC7 (zinc finger CCHC-type containing 7)
- ATP1B1 (ATPase Na+/K+ transporting subunit beta 1)
- RPS29 (ribosomal protein S29)
- SCD (stearoyl-CoA desaturase)
- EIF2S2 (eukaryotic translation initiation factor 2 subunit beta)
- YWHAB (tyrosine 3-monooxygenase/tryptophan 5-monooxygenase activation protein beta)
- CHCHD2 (coiled-coil-helix-coiled-coil-helix domain containing 2)
- SEC31A (SEC31 homolog A, COPII component)
- SETD5 (SET domain containing 5)
- RPS11 (ribosomal protein S11)
- TAX1BP1 (Tax1 binding protein 1)
- TFRC (transferrin receptor)
- HLA-E (major histocompatibility complex, class I, E)
- MTHFD1L (methylenetetrahydrofolate dehydrogenase (NADP+ dependent) 1 like)
- CDK6 (cyclin dependent kinase 6)
- ATXN1 (ataxin 1)
- CDK13 (cyclin dependent kinase 13)
- CUX1 (cut like homeobox 1)
- PGK1 (phosphoglycerate kinase 1)
- RAB7A (RAB7A, member RAS oncogene family)
- RPS5 (ribosomal protein S5)
- HDLBP (high density lipoprotein binding protein)
- ANXA2 (annexin A2)
- RPL9 (ribosomal protein L9)
- TRPS1 (transcriptional repressor GATA binding 1)
- CCND1 (cyclin D1)
- MORF4L2 (mortality factor 4 like 2)
- RPL28 (ribosomal protein L28)
- RPS17 (ribosomal protein S17)
